TWF1
Homo sapiens, Harmonizome dataset LINCS L1000 CMAP CRISPR Knockout Consensus Signatures

twinfilin actin binding protein 1. This gene encodes twinfilin, an actin monomer-binding protein conserved from yeast to mammals. Studies of the mouse counterpart suggest that this protein may be an actin monomer-binding protein, and its localization to cortical G-actin-rich structures may be regulated by the small GTPase RAC1. [provided by RefSeq, Jul 2008] (NCBI Entrez Gene Database, 5756)

Link: https://ncbi.nlm.nih.gov/gene/5756
Set type: gene perturbation
Association: gene-gene associations by differential expression of gene A following perturbation of gene B
Measurement: gene expression by L1000 assay

Increased expression (249):
LTF, FABP7, GABRP, SERPINA3, TUBB2A, FHL1, GTPBP8, S100A7, PDE4B, PRKAR2B, SFRP1, S100A8, TUBA1A, CXCL12, GPX1, KRT5, CRYAB, RARRES1, MMP7, NRN1, DLD, ZMYM2, CD59, CRABP1, TNC,
NTRK2, SLC5A6, MYBPC1, BEX1, TPM2, SPARC, CXCL8, VTCN1, CRABP2, NDN, PPP1R1A, H1-10, H1-0, KLF6, DLST, ADD3, OAT, F3, HMGCS1, TFPI2, CDC20, OXA1L, LYN, LCP1, YBX3,
FSTL1, MGP, PROM1, ID3, IMPDH2, HLA-B, CD44, RCAN1, NES, SRC, CHRDL1, GYPC, SLC4A4, TMED9, EEF1A2, MT1E, CD81, DDR2, PLIN3, MEN1, NPEPL1, MKNK2, TARBP1, UBE2G2, SIRT3,
PDZK1IP1, DDIT4, MAOB, LGALS1, SNAP25, SV2A, RFC2, EIF5A, CRK, PRDX2, PWP1, CLDN8, LAT2, IFITM3, PPBP, EPRS1, CXCL5, QDPR, APOD, RFNG, UBXN7, MCAM, HNRNPA0, RPS9, PDAP1,
DNTT, PNMA8A, SLC35G2, MIA, RPS4Y1, ACAT1, RBM3, OPHN1, NUSAP1, THBS2, UQCRC2, CNN3, AP1S1, NRGN, GNG4, NDRG2, HEY1, CCDC85B, PLEKHJ1, LTA4H, ACAT2, NME4, DNAJC7, SERPINB9, CHGB,
FUS, EIF4B, MDK, MME, PADI2, CBX7, EEF1D, RPL14, TCEAL9, SLC25A6, FZD4, RBBP4, FN1, EIF3D, MSMO1, GARS1, AKAP12, DEPP1, RASSF1, IDH2, IVNS1ABP, AKT3, LMO2, ACOX2, PDP1,
DHTKD1, R3HDM4, DAZAP2, ACTA2, IFITM2, ZBTB18, MS4A1, EPAS1, OGA, IFRD2, CD27, ABHD17A, ATP5F1D, LPP, MEOX2, KLF2, WASF2, A2M, CHI3L2, KCNQ2, NUDT11, GAL, FOXG1, BPHL, ARID4A,
FASN, GAP43, MT1X, KRT13, GTF2H3, AKIRIN1, DGKZ, MYO1C, MT1HL1, TRIP6, TAGLN3, PXDN, ALDH5A1, SDC1, NPM3, OLFM1, BLTP2, EIF3I, GNAS, GATAD2A, NRIP3, BBOX1, XRCC6, RSL1D1, IDI1,
PABPC4, CAPZB, EEF2, RIOK3, RNPS1, LTB, BTBD2, MT1H, OGFOD1, TCF7L1, SORBS2, UBE2H, HOXC6, EIF2S3, KRT15, UBE2S, ATF4, ARHGEF6, RGCC, CD1B, CD99, ATP5MC2, ESD, POLE3, PUF60,
ARHGAP32, LARS1, ACTA1, NFIB, CAPRIN1, TBL1XR1, LMCD1, CNTN1, ASB13, RPL35, LAPTM5, SPRR3, PRUNE2, MXRA8, STOM, QTRT1, PEBP1, GAS1, SLC4A1, JUND, ATF5, SPRY4, RPL10, ERP29

Decreased expression (248):
S100P, CEACAM6, PHACTR2, CANT1, SAMSN1, PERP, TSPAN8, MECOM, AMIGO2, PCNA, LGALS3BP, AKR1C3, GPX2, GALNT3, LSM5, C1QB, CD55, SLC38A1, SLC39A8, KLF5, DNAJB6, SULT1C2, GBP1, CXCL11, AOC1,
HSPB8, MAGEA3, SEMA3C, CLGN, S100A4, SLC25A46, ABCG1, KLF4, GCH1, SLPI, FUT8, AQP3, HSPA2, AHR, HEPH, WT1, SLC19A2, AGR2, SLC2A1, TMED5, CCL4, ACKR3, TOX3, MAP7, PPARG,
CLIC5, LGALS4, PPM1D, SOCS1, C1QA, F2RL1, CLEC2B, ANXA4, VSIG4, MATN2, PTGER4, DOCK9, GATA6, LYPD1, KANK1, MET, SEC24A, HNMT, USP6NL, CYFIP2, CD163, TIMM9, HPGD, SYNJ2, TDO2,
SCNN1A, JUP, HMGCS2, C4BPB, ANXA3, SMPDL3A, ELF4, PFDN4, PLXNC1, CXCL10, SLCO4A1, DCPH1, PLBD1, AKR1C1, STK26, FZD5, TPSAB1, C2CD5, IFI44L, IL1R1, RBM47, TPD52L1, HERC5, EPCAM, OTULINL,
SLC39A14, CCL8, MAF, CDA, PKP2, SPATS2L, AKR1C2, HSPA6, MS4A4A, NEDD9, SLC20A1, ITGAM, KRT8, KRT18, TMEM106C, POF1B, MSLN, CD69, GRIA2, QPRT, MYOF, SLIT2, ALOX5, LGR4, RIN2,
DCN, CDH17, OXTR, RGS1, DSP, TACSTD2, TMEM176B, TGFB1, DMD, FBXO21, CTSA, PPFIA1, S100A11, MANSC1, CHN2, LAMC2, LGR5, MAP3K8, LUM, ADGRF5, H2BC5, ARG1, PIGT, ISG15, GCA,
MGAT2, PLA2G2A, TNS3, BAG3, NT5E, ATP6V0E1, STAT1, COX17, NDRG1, SPINK1, CDK2AP2, TMPRSS2, GPX3, TENT5A, ACSL1, COL11A1, SEPHS2, PIGB, GALNT10, TMEM260, XCL1, BASP1, PPP2CB, MPDZ, CRNKL1,
HK2, AVL9, KCNK1, MEST, FGFR3, AP5M1, ANKRD10, LEPROTL1, SERINC5, PDGFRA, C21orf91, FCGR2A, PLAGL2, TMEM126B, PLOD2, LIMK2, CDC42EP3, PRKCI, SPAG1, VCAM1, LIF, ATP8A1, HS2ST1, TPD52, PCDH17,
GALNT1, PTGER2, S100A12, MAN2A1, ADSL, CD46, CTSH, OASL, NAV3, TMEM131, SAR1B, SH3BP4, ARHGAP5, CYP27B1, DACH1, FXYD3, XK, ETS2, NCOA2, WLS, KMT5B, SLC27A2, SIGLEC1, RNF19B, EPYC,
CXCL9, RNASE1, CD320, PLS1, BTBD3, COL14A1, EGLN3, CXCL3, TIPARP, ARID4B, TSPAN12, DYNLRB1, IRS1, MYO1D, FABP1, UBE2D1, IFIT1, LAPTM4B, ZMIZ1, ACSL5, TTC28, PFKP, GAB2
